Organism: Homo sapiens
Source: Enrichr library LINCS L1000 Chem Pert
Set type: genes differentially expressed after treatment with a drug or compound
Resource: https://clue.io/

Up-regulated or higher (5):
- GRTP1 (growth hormone regulated TBC protein 1)
- BFAR (bifunctional apoptosis regulator)
- RFPL2 (ret finger protein like 2)
- NFKBIA (NFKB inhibitor alpha)
- KIF2C (kinesin family member 2C)

Down-regulated or lower (12):
- MFNG (MFNG O-fucosylpeptide 3-beta-N-acetylglucosaminyltransferase)
- ADK (adenosine kinase)
- OR10J1 (olfactory receptor family 10 subfamily J member 1)
- GNG5 (G protein subunit gamma 5)
- NOS2 (nitric oxide synthase 2)
- CD40 (CD40 molecule)
- PSMB10 (proteasome 20S subunit beta 10)
- IL12A (interleukin 12A)
- FAM234B (family with sequence similarity 234 member B)
- SMAD3 (SMAD family member 3)
- CTTN (cortactin)
- PRR16 (proline rich 16)

Set: CPC015 MCF7 6H-crotamiton-10.0
